Organism: Homo sapiens
Source: Enrichr library LINCS L1000 Chem Pert Consensus Sigs
Set type: genes differentially expressed after treatment with a drug or compound
Resource: https://maayanlab.cloud/sigcom-lincs/#/Download

Up-regulated or higher (248):
KIF5C, IGFBP2, HIGD1A, TFPI2, SLC4A1, SPRR3, PDE2A, RHCG, CCNA2, TUBB, BTG3, CCK, FTO, S100A2, ISG20, YWHAQ, CHRNA5, PCSK1, RSL1D1, NDN, FOXG1, UQCRC2, ALDOC, NCAM1, PSAT1,
SELENOP, GINS1, TXNDC9, GDE1, RFC2, STEAP1, SPRR1B, PRRG4, NRGN, LTF, IL2RB, S100A7, CAPZB, MAL, NRN1, CLNS1A, LCK, CPE, EIF3I, MMADHC, MSMO1, GSTZ1, SCD, BIRC5, FAIM,
PON2, RARRES1, CCNB1IP1, S100A9, SKAP2, BANK1, SLPI, NPTXR, ESD, SIRT3, CRK, NTS, ATF3, CDC20, LAGE3, CLDN1, NELL2, RPRD1A, CORO1A, JPT2, ELAVL4, ALDH1A3, ATP5F1B, NCBP2, NABP2,
RGS2, DLD, NUDT21, RPP40, ROBO1, SDHAF3, PIGP, CAMK2N1, FOSB, CLTB, FXYD6, CNOT8, MUC4, TNFSF10, PCK1, COG7, LTB, GABARAPL2, HMMR, RPL39L, CXCL1, DLGAP5, ARRB2, TSPAN31, EMP2,
TPX2, SERPINB3, TPM4, HIKESHI, MYCL, ESRP1, LITAF, PTTG1, PDCD10, RHOB, CEACAM7, MRS2, DHCR24, NPTX2, XCL1, PI3, SPOCK2, GJA1, PITPNC1, RND1, PPID, HNRNPC, LY6D, PGAM1, LMO4,
POLR2G, RNASEH2A, CCNB1, ITFG1, NEBL, PGD, CA2, CD40, IDI1, NBL1, SYT1, PRKAG1, MMD, NMB, ARF3, S100P, GLUL, LAMP3, GZMK, ACAT2, LEFTY1, ARPC5, CD59, IFITM1, KIF11,
DNAJC6, CXCL6, DNAJB9, ECHDC2, CLCA4, TPGS2, PEA15, FABP5, FOXC1, CCL5, RRM2, LSM2, SLC2A3, KPNA4, SELE, MYBL2, ELL2, EAPP, DAZAP2, GPM6B, SERPINB4, CXADR, MT1F, AURKB, ASCL1,
IL15, CAPG, UCHL1, KYNU, NDC1, NGRN, CCT4, ELP5, GNA13, CXCL10, MRPL42, SNAP25, GGH, RFC5, CD200, SPCS1, RNF5, CRABP2, PTGES, BID, CCNE2, MMP12, ALDOA, ITGB1BP1, SPINK5,
DBT, PREPL, RBP1, RUNX3, VAMP5, ALG8, SCNN1A, SMC1A, CARHSP1, SCYL2, GEMIN2, VCAM1, HSD11B2, KRT6A, BIRC3, KRT5, ID3, AK4, FAM171A1, MMP10, HILPDA, CCL4, RPS5, RBMX, CXCL12,
ATG5, XRCC5, SERPINI1, KRT7, KRT19, TNFAIP3, HAT1, RNF167, EIF4A3, PIP4K2C, LRIF1, HACD3, STMN2, KRT13, ITM2C, APOBEC3B, ID1, MRPL49, BPHL, ARL3, TCEAL9, TUBB2A, PAK1

Down-regulated or lower (246):
ABCA1, ACADVL, ACSL1, ACTA1, ACTC1, ACTG2, ADAM9, ADO, AGRN, AHNAK2, AKAP1, AKR1C3, ALOX5, AMIGO2, ANKRD10, ANKRD11, ANPEP, ANXA4, APOB, APOD, ARHGAP29, ARHGEF7, ASPN, ATP1A2, ATP2A1,
ATP2A2, ATP2A3, AVL9, AZGP1, BHLHE41, C2CD5, C4BPA, CANT1, CAPN3, CAPRIN2, CARD10, CASP10, CASP2, CASQ2, CCNL2, CD55, CDC25B, CDH17, CDK5RAP3, CHST2, CILP, CKM, CLCN7, COL16A1, CRISP3,
CSRP3, CTSA, CTSD, CTSZ, CXCL2, CYTL1, DAPK1, DDAH1, DDX3Y, DEGS1, DES, DGCR8, DKK1, DLC1, DMD, DNMBP, DNMT1, DOCK9, DPP4, ECM1, EFR3A, EIF1AY, ENAH, ENO3, ENTPD4,
EPB41L4B, ETV5, EXT1, FBN2, FILIP1L, FLNC, FTH1, GALNT7, GGCT, GGT1, GGTLC1, GLS, GNG11, GOLGA4, GOLGA8A, GOLGA8H, GRAMD4, GSPT2, GUSB, HEPH, HIP1R, HMG20B, HMGN3, HNRNPL, HSD17B2,
HSPB7, IER5, IFI6, IGF2BP3, IGF2R, IKZF1, INTS3, IPO13, IRS1, ITGB4, ITPR3, ITPRID2, KANK1, KDM5D, KLHL41, LGALS3BP, LGALS4, LSM5, LUC7L3, LY6E, LYZ, MAGED1, MAPK6, MB, MED23,
METRN, MGLL, MICALL2, MLPH, MSANTD2, MTCL1, MTRR, MTUS1, MVP, MYBPC1, MYBPC2, MYH2, MYL1, MYL2, MYOF, MYOT, MYOZ1, NBPF10, NFATC3, NOTCH1, NOTCH2, NOTCH2NLA, NRP1, NT5E, NVL,
NXF3, OGT, OPHN1, PDE4DIP, PDGFC, PDIA4, PDLIM3, PDLIM5, PEG10, PFKL, PHYH, PLAAT3, PLEKHA5, PLEKHM1, PLXDC1, PMP22, PNISR, PNMA2, PPFIBP2, PPP1R3C, PRKCSH, PRODH, PTP4A3, PTPRE, PYGM,
RAMP1, RBM26, RECK, REEP1, REV3L, RNASE1, RPS27L, RRAGD, RRBP1, RTN2, RUFY3, RUNX1, SAFB2, SAMSN1, SCAF4, SCD5, SCGB1D2, SCGB2A1, SERPINA5, SFRP1, SFRP4, SFTPB, SLC16A6, SLC20A1, SLC35D1,
SLC36A1, SLN, SMPX, SNX1, SOX9, SPATA20, SPON2, SPRY2, SRPX, SSBP2, STK25, STUB1, SYNE1, SYNJ2, SYNM, TBC1D9, TBL1X, TENM1, TIMM22, TIMP1, TMEM158, TMEM63A, TNNC1, TNNC2, TNNI1,
TNNI2, TNNT1, TPM3, TRIO, TTN, TUBGCP3, TXLNA, TXN, TXNIP, VEGFA, VNN1, VPS13A, VPS13C, VTCN1, WSB1, YBX3, ZBTB20, ZNF395, ZNF586, ZNF83, ZZEF1

Set: Cianidanol
